Organism: Homo sapiens
Source: Harmonizome dataset LINCS L1000 CMAP CRISPR Knockout Consensus Signatures
Set type: gene perturbation
Association: gene-gene associations by differential expression of gene A following perturbation of gene B
Measurement: gene expression by L1000 assay

Increased expression (250):
LSM5, DNAJA3, XIC, EPHB2, IGFBP2, TGFBI, SMC1A, TRAPPC3, MMP12, REG3A, TMEM158, CXCL13, GARS1, RAD23B, TNC, PLA2G2A, PRDX2, CPE, BASP1, PACSIN2, SRGN, ACOT7, DEFA6, CCNE2, TMX1,
CCDC47, FABP1, FBN1, OSBPL10, ZNF395, H1-0, TIMM9, GNG10, SEC23A, ERI2, MT1E, CD40, FKBP1B, MPHOSPH8, NMU, CNIH1, TMSB15A, LTB, CYBRD1, DPYD, PRKAR1A, RPS17, CHI3L1, DEGS1, BIRC3,
PRKACB, PLOD2, CXCL9, CD209, TNFAIP8, GNAO1, DEFA5, CD1C, DNASE1L3, GPA33, SEC24A, ATP10B, ARL4A, CHN1, ZEB1, RTN1, GANAB, HOXD1, NSL1, NUSAP1, BEX3, ARG1, FASTKD3, LOXL2, ACP3,
BNIP3, CD1E, SLC26A3, CLU, NNMT, WDR7, CEMIP, MT1G, CPOX, IKBKE, FGL2, LST1, CPS1, NAB1, SPOCK1, PPP2R3C, CALD1, MARCHF1, SMARCD2, P4HA1, CD1B, CXCR4, TRAF5, ACP2, HBD,
DCXR, TIMM22, TFR2, BCL11A, SERPINE2, ZNF91, UBE2E1, WIPF1, AZF1, ALCAM, CLEC10A, PHTF2, XPNPEP1, MAD2L1, GPX1, ST13, TMEM14B, CD86, ATP5MJ, SLC37A4, CPVL, MRPL9, COMMD8, UGT2B15, PDE2A,
CCR7, TSPAN6, CHN2, CBX3, FABP6, LOX, LEF1, FUT8, MINPP1, UBE2D1, RNF138, ARNT2, CSF2RB, SRD5A1, RBX1, LY96, SNRPD1, PPP3CB, NIPSNAP2, PIN1, PDGFC, PIP5K1A, DSC1, ADAMDEC1, CHMP7,
COPS4, ITK, MICAL2, TMEM106B, RLIG1, CBR4, CCL19, COXFA4, ENPP2, PRPF19, HINT1, SOX11, LANCL1, PENK, CCNB2, RMI1, SEMA3C, EPHX2, ACTL6A, GSTO1, ANXA6, ANGEL2, MCMBP, RPA3, SLC16A1,
XK, TIA1, KDM6A, APOC3, G3BP2, ADAM19, CDH17, ADSL, FNTA, JCHAIN, MMP9, ROBO1, ECI2, KCTD12, RFC2, LYRM4, RNASE6, EIF1AX, PRPS2, GLS, APOC2, LRRC40, FMO5, CAAP1, SOCS1,
ENTPD1, PDLIM4, PHB2, CREG1, C1R, TNFSF10, ERBIN, TYRP1, RSBN1, ORC4, CHCHD2, EXOSC4, CPA4, CNN3, MIOS, MAP3K3, C1orf54, SLC5A1, ARMCX2, FCGR2B, NOL11, ARPP19, PDSS1, NOTCH2, EYA1,
FERMT2, JADE1, PLA2G4A, BMI1, RRM1, SERPINB9, CISH, SCAND1, TRMT5, SPTSSA, CLCA1, NOC3L, HLA-DRB6, STAT3, HLA-DOB, PSTPIP2, SST, BST2, MTMR4, ANKRD49, ENO2, HNMT, CCL17, ZRSR2, UGDH

Decreased expression (249):
KRT19, S100A8, TACSTD2, KRT5, EIF1AY, KRT14, KRT15, KRT7, S100A9, GABRP, HSPA1A, SLPI, KDM5D, EPCAM, S100P, KRT6A, SPRR3, KRT18, KRT13, RPS4Y1, MAP7, ANXA1, MMP7, CCN2, MMP1,
ATF3, KRT6B, PROM1, HSPB8, DDX3Y, KRT23, AQP3, CDH1, SFN, SERPINA5, HOPX, VLDLR, S100A11, TM4SF1, MBOAT7, FNDC3B, CRYAB, KRT8, BHLHE41, GNAS, KLF2, PERP, DHRS2, FABP4, CXCL8,
RGS5, RAB25, SERPINA1, BEX1, SIK1, ALDH1A1, KRT16, CRABP2, NEBL, KLF6, S100A7, INHBA, SPRR1B, JUP, EFHD1, KRT17, CYBA, RCAN1, PRNP, MAGEA3, MGP, ZDHHC11, SERPINB2, LYN, CD9,
CSTA, YBX3, EMP1, RHCG, CYP24A1, CCNA2, KCNJ15, SAT1, EPS8L2, S100A2, CST1, TSPAN13, EGR1, TRIM29, PLPP2, SCGB2A1, PEG3, PLAAT3, SSBP2, VPREB1, C3, DSP, MAGEA12, PLLP, RGCC,
KCNJ16, BGN, TFPI2, CRISP3, SLC47A1, NPY1R, CFD, ISG20, CYP4B1, AGAP1, HBEGF, ZFP36, MUC5B, GLDC, FN1, STK26, FLRT3, S100A14, CYB5R2, LCN2, CHP1, SERPINB5, NOLC1, DEFB1, CEACAM6,
BCAS1, GPRC5A, VIM, QPCT, ELF3, CX3CR1, AEBP1, GALNT14, SCNN1A, ATP1B1, MAGEA1, MBL2, CTSZ, CLDN10, TGFA, PABPC4, ATP1B3, DSG3, FAM107A, TNNC1, LAMB1, CPM, MAST4, LTF, RASA4,
APOD, INAVA, CX3CL1, SCPEP1, ALDH3A1, UPK1B, LY6E, CTSD, TACC2, SLC2A3, DKK1, DDX21, USP9Y, SLC39A8, LIMCH1, RBM34, ZSCAN18, FABP5, MGLL, SMAGP, CHMP2A, TNFAIP6, AMIGO2, TGFBR3, DLK1,
CTSE, AZU1, LAMA2, AGTPBP1, SPATS2L, EIF6, S100A10, EPB41L1, IGLL1, ESRP1, TFPI, SFRP1, NEU1, IRS1, XPO7, AKR1B10, TMPRSS11E, ALDH3B1, IFI44L, FXYD3, SCGB2A2, GNLY, PEBP1, PITX1, CXADR,
EEF1A2, LRRFIP1, BMP2, SLC6A14, TUFT1, PLK2, ERMP1, FOXC1, BTG1, IFIT1, MYC, GABARAPL1, DTX4, PSCA, SCD, SPINT1, SERPINB1, STX3, TRPS1, A2M, BPGM, OSTF1, NFASC, PDZK1, SPRR2B,
NPEPL1, CMAS, TUBB6, MYO6, CALR, HGF, MX1, ITM2C, STK24, INSR, AK1, CNPY3, PLAUR, BRD2, PI3, BAZ2A, IPO13, TSPAN1, RABGAP1L, AACS, SPINT2, SQLE, HEBP2, LAMP5

Gene set: LRRK2
leucine-rich repeat kinase 2. This gene is a member of the leucine-rich repeat kinase family and encodes a protein with an ankryin repeat region, a leucine-rich repeat (LRR) domain, a kinase domain, a DFG-like motif, a RAS domain, a GTPase domain, a MLK-like domain, and a WD40 domain. The protein is present largely in the cytoplasm but also associates with the mitochondrial outer membrane. Mutations in this gene have been associated with Parkinson disease-8. [provided by RefSeq, Jul 2008] (NCBI Entrez Gene Database, 120892)
Link: https://ncbi.nlm.nih.gov/gene/120892
